# CPC011 MCF7 24H-epirubicin hydrochloride-10.0

Organism: Homo sapiens
Source: Enrichr library LINCS L1000 Chem Pert
Set type: genes differentially expressed after treatment with a drug or compound
Resource: https://clue.io/

Up-regulated or higher (90):
- ABCC3 (ATP binding cassette subfamily C member 3)
- ABCC6 (ATP binding cassette subfamily C member 6)
- ABCE1 (ATP binding cassette subfamily E member 1)
- ACSBG1 (acyl-CoA synthetase bubblegum family member 1)
- ADRA2A (adrenoceptor alpha 2A)
- AGL (amylo-alpha-1,6-glucosidase and 4-alpha-glucanotransferase)
- ALDH1A2 (aldehyde dehydrogenase 1 family member A2)
- ALDH6A1 (aldehyde dehydrogenase 6 family member A1)
- AP3B1 (adaptor related protein complex 3 subunit beta 1)
- APOA1 (apolipoprotein A1)
- APOBEC3A (apolipoprotein B mRNA editing enzyme catalytic subunit 3A)
- ARHGAP19 (Rho GTPase activating protein 19)
- ARHGAP22 (Rho GTPase activating protein 22)
- ASAP2 (ArfGAP with SH3 domain, ankyrin repeat and PH domain 2)
- ASMTL (acetylserotonin O-methyltransferase like)
- ATP6V0E1 (ATPase H+ transporting V0 subunit e1)
- BBIP1 (BBSome interacting protein 1)
- BLTP1 (bridge-like lipid transfer protein family member 1)
- CAD (carbamoyl-phosphate synthetase 2, aspartate transcarbamylase, and dihydroorotase)
- CALU (calumenin)
- CASP1 (caspase 1)
- CAT (catalase)
- CD40 (CD40 molecule)
- CFAP298 (cilia and flagella associated protein 298)
- CHD5 (chromodomain helicase DNA binding protein 5)
- CHRD (chordin)
- COCH (cochlin)
- CSF2RA (colony stimulating factor 2 receptor subunit alpha)
- CYP1A2 (cytochrome P450 family 1 subfamily A member 2)
- DEXI (Dexi homolog)
- DICER1 (dicer 1, ribonuclease III)
- DLGAP1 (DLG associated protein 1)
- DTNA (dystrobrevin alpha)
- EIF5A (eukaryotic translation initiation factor 5A)
- EPCIP (exosomal polycystin 1 interacting protein)
- EPS15 (epidermal growth factor receptor pathway substrate 15)
- FBLN1 (fibulin 1)
- GATD3 (glutamine amidotransferase class 1 domain containing 3)
- GLO1 (glyoxalase I)
- HAVCR1 (hepatitis A virus cellular receptor 1)
- HAX1 (HCLS1 associated protein X-1)
- HBB (hemoglobin subunit beta)
- HEATR1 (HEAT repeat containing 1)
- HTR3A (5-hydroxytryptamine receptor 3A)
- HUS1 (HUS1 checkpoint clamp component)
- HYMAI (hydatidiform mole associated and imprinted)
- IDH2 (isocitrate dehydrogenase (NADP(+)) 2)
- IFT20 (intraflagellar transport 20)
- IGF2R (insulin like growth factor 2 receptor)
- IL22RA1 (interleukin 22 receptor subunit alpha 1)
- KIF22 (kinesin family member 22)
- KLK13 (kallikrein related peptidase 13)
- LGALS4 (galectin 4)
- LMF2 (lipase maturation factor 2)
- MAB21L1 (mab-21 like 1)
- MPP3 (MAGUK p55 scaffold protein 3)
- MRPL24 (mitochondrial ribosomal protein L24)
- MVB12B (multivesicular body subunit 12B)
- NEU2 (neuraminidase 2)
- NOL7 (nucleolar protein 7)
- NOS2 (nitric oxide synthase 2)
- NOX4 (NADPH oxidase 4)
- NOX5 (NADPH oxidase 5)
- NPFFR1 (neuropeptide FF receptor 1)
- NPR2 (natriuretic peptide receptor 2)
- NPR3 (natriuretic peptide receptor 3)
- NRP1 (neuropilin 1)
- NUP42 (nucleoporin 42)
- P2RY14 (purinergic receptor P2Y14)
- P2RY2 (purinergic receptor P2Y2)
- PDE4DIP (phosphodiesterase 4D interacting protein)
- PKP3 (plakophilin 3)
- PLSCR2 (phospholipid scramblase 2)
- POU3F2 (POU class 3 homeobox 2)
- PPAN (peter pan homolog)
- PRDM9 (PR/SET domain 9)
- PRPF18 (pre-mRNA processing factor 18)
- PRR14 (proline rich 14)
- PTMA (prothymosin alpha)
- PTPRC (protein tyrosine phosphatase receptor type C)
- RABL6 (RAB, member RAS oncogene family like 6)
- RADX (RPA1 related single stranded DNA binding protein, X-linked)
- RBCK1 (RANBP2-type and C3HC4-type zinc finger containing 1)
- SEC63 (SEC63 protein translocation regulator)
- SLC66A2 (solute carrier family 66 member 2)
- TAF1D (TATA-box binding protein associated factor, RNA polymerase I subunit D)
- TM4SF1 (transmembrane 4 L six family member 1)
- ULK2 (unc-51 like autophagy activating kinase 2)
- UMPS (uridine monophosphate synthetase)
- WFDC8 (WAP four-disulfide core domain 8)

Down-regulated or lower (146):
ABLIM1, ADAM10, ADAMTS9, ADM, AGK, AGRP, AIPL1, ALDOC, AMPD3, ANPEP, ANXA11, AOX1, AP3S2, APEH, APEX1, APMAP, ARG2, ARGLU1, ARHGAP25, ARHGAP32, ARHGEF3, ARID5B, ARIH2, ARL4C, ARPC2,
ARRB2, ASB8, ASIC3, ASMT, ATG9A, ATN1, ATP2A3, ATP2C1, ATP6V1D, ATP9A, ATXN7L1, AUP1, BCAT2, BECN1, BTC, CALCRL, CAMKK2, CAPNS1, CARMIL1, CAT, CCDC33, CCDC40, CCHCR1, CCL5, CD180,
CD209, CD3G, CD4, CD80, CD86, CD8B, CDC14B, CDK14, CDV3, CEP112, CETN3, CHTOP, CIAO3, CLK4, CNOT4, COPZ2, COQ8B, CREBL2, DBP, DCP1A, DEGS1, DENR, DIAPH1, DNAH3, DNAI2,
DNAJA3, DNAJB4, DSP, EEF1D, ELF5, EML3, ERAP1, ESS2, EZH1, FAM120A, FBRS, FBXO11, FGFR2, FKSG49, FLT1, FOXN1, FUBP1, FXYD5, GABARAP, GALNT2, GNPDA1, GPD2, HADH, HADHA, HIKESHI,
HLF, HLTF, HSPH1, IGHM, IPO13, IPO7, JADE2, KAT6A, KLHL21, LHCGR, LRP10, METRN, MNAT1, MYL9, NALF2, NAXD, NPEPL1, NUP93, NUSAP1, OXA1L, PAK6, PARP1, PCBD1, PHGDH, PKLR,
POP4, PSMD2, RAB3GAP1, REEP4, RETREG2, RREB1, SGCB, SKIC2, SLC25A14, SMNDC1, SOX11, STAT5B, TBP, TCEA2, TCERG1, TIMP2, TMCO1, TMEM230, TMEM97, WDR83OS, ZNF586
